Organism: Homo sapiens
Source: Harmonizome dataset Carcinogenome Chemical Perturbation Carcinogenicity Signatures
Set type: small molecule perturbation
Association: gene-small molecule perturbation associations by differential expression of gene following small molecule perturbation
Measurement: gene expression by L1000 assay

Increased expression (561):
MSRA, SHB, UBE2L6, CCNA1, HSPA1A, PPARG, TERT, DNMT3A, TRAPPC6A, CYCS, RFNG, STAP2, CAPN1, NR1H2, MAP7, LOC122526780, TIMP2, SLC27A3, ATP11B, CEBPD, PMAIP1, PRKX, ETS1, EDN1, MEST,
CTSD, RAC2, NOTCH1, PPP1R13B, CIAO3, IL1B, SH3BP5, IFNAR1, PTK2, RAI14, PTGS2, CCDC85B, SMIM40, PTPRK, HTRA1, CPSF4, HOXA10, HEBP1, BUB1B, NPDC1, ALAS1, UBQLN2, HOXA10-HOXA9, PIK3CA, PTK2B,
TRIM13, AGL, ADIRF, PLP2, STK10, FAIM, CHAC1, SOCS2, PLA2G4A, FUT1, GAS6, CAB39L, MYCL, SNX7, GHR, CSNK1E, ARL4C, PNKP, DCAF4, NVL, PRSS16, BPHL, TBXA2R, BNC2, POLH,
SLC35A1, SPATA7, DFFA, TESK1, IPO13, ITFG1, ARMCX5-GPRASP2, CDC42EP3, PTCD2, FBXL12, ZNF141, RHBDF1, SLC75A1, ZBTB3, RAB11FIP2, H2AJ, FAABTP, CAMK1D, USP53, GRB7, DUSP11, NOL3, MEF2C, RRS1, TRABD,
RASA2, CHST4, MYBL1, MOB3B, ZNF362, MBOAT7, ARMCX4, DNAJB5, BAMBI, PRAMEF10, NUDT9, POLM, RPS6KA2, MAGI2, TENT4A, RPS6KA6, PCK1, AIFM2, PRR15L, BZW2, THSD4, PDE9A, BARX1, TNFAIP8L2-SCNM1, FGF5,
MUC2, APOBR, EMC10, BAD, CLDN14, RAB43, PGAP4, ARHGEF9, MUC1, CAPN9, TSC22D3, ZNF124, CCL2, EXD3, IGFBP3, HYI, SQOR, C5AR2, BEST2, NT5E, GADD45A, ATOSB, FST, HSF1, SBSPON,
P4HTM, RUSC2, ARMCX1, TDRD3, NOSIP, ABCC5, CEP15, EXO5, DNM1, CCDC71, RFTN1, KCNA1, CDK3, AIRIM, EIF3G, ICAM5, UGT1A8, KLHDC8A, INA, AMELY, TDRD12, PTMS, PCDHGA11, HELLS, GSDMB,
LPAR3, PCLO, GRPR, P2RY4, JUN, RNF186, ATP6V1B1, STARD8, BCL11A, INPP4B, TMEM143, IGFBP5, FEZF2, STX4, RAB21, ST3GAL5, EXT1, PRDM9, ZG16, FOXH1, GBA3, RBM41, FZD1, GPR85, ECHDC3,
SEC14L4, PELI1, HAO2, TAGLN3, CLDN17, KIAA1614, OVOL3, MOCS1, ZKSCAN4, ILK, LUZP4, QTMAN, MBTD1, NKAIN1, TMSB15C, SCN8A, OR5I1, MPC2, MYOF, SPINT1, ZFP36, LRRC19, ACVR2B, OR2C1, SCN4A,
ZNF215, CD9, RARG, AQP8, ZNG1A, TRHDE, RTL8A, FGFR2, DENND1B, CXCR4, CRYBB1, NIPAL2, SLC17A5, CNOT3, TAF1B, PLXNB2, BCL2L14, TMEM40, DUSP4, KIFBP, ARHGDIA, MMAB, CDC45, ERC2, PLA2G2F,
ANGPT2, UBE2W, NHERF4, FOXD1, HSF4, PRDM14, CRIPTO3, COLEC10, EFNB3, IMPG2, LYN, CORO1A, IMPACT, IVNS1ABP, INSRR, SH2D3A, LCN2, GUCY2F, EID1, PRSS12, HSPA1B, ESM1, THAP10, PRDM12, TUBAL3,
VASP, GPR132, HOXD9, RASL11B, GSE1, HOXD1, INHBC, PAFAH2, KIF24, CYB561, NAXD, ANKRD6, ZNF514, ANO1, PTPN6, ELMO3, BNC1, ARHGAP8, SSTR3, SYT13, CDCA8, POU6F2, FMNL3, IL36R, ANKRD40CL,
H1-5, ELL3, KRTAP2-3, TMEM158, USP29, PARP6, POLD1, HOXB8, SCRN3, MAMLD1, SUGCT, RGCC, PCDHGA10, BCO1, STEAP1B, EPS8L1, GPC1, CRABP2, RIPK4, EPN3, LRRK1, TES, FCHO1, CEACAM7, MS4A12,
TCF7L1, IFT27, WNT7B, SLC9A3, GMEB1, COL19A1, CYP2A6, SLC22A2, RTN2, GMPR, IL25, TRIM15, CTNND1, GJB4, CACNB3, ANXA1, SYNPO2, CTBP2, ZNF250, AVEN, SPI1, CLDN7, RXFP3, GNL2, CACNA1H,
MAPK12, SSTR4, TAF5L, JAG2, RAPGEF5, LEFTY1, ISYNA1, HTR1E, YPEL5, MGAM2, KLK15, JCAD, GPRC5D, KANSL1L, NMBR, TCIRG1, SYNJ2BP, BTG3, MAN2C1, VENTX, PCDHGB5, EYA3, NMRK1, GPALPP1, EPHB1,
RLN2, HDAC9, DDX42, ATOH1, KCNJ5, TCEA2, SIX3, DMTF1, TNNT1, TEX11, KIAA1549L, ZNF692, SIGLEC6, SHC1, VEGFA, MAPKAPK5, ZNF358, MUC3B, PXDN, EN1, NACAD, IER5, CDX1, PRRG3, DIPK2B,
ARHGAP22, ZNF623, HPCAL1, PID1, CDHR5, MYO19, WRNIP1, NTRK1, GLYAT, GREM1, DSCC1, TMEM259, H2BC3, MYBPH, DRC11, NUCB1, AIPL1, PCGF1, MTFR1, VSX1, KIAA0930, LRRC49, TBX6, APOL5, LHCGR,
HNF4G, MTNR1A, CYP2A7, SLC17A4, GTF2F1, TLN2, SLC1A7, GJB5, CD200R1, SIRT6, FKBP4, NDRG1, GABRA4, ESRP1, POU5F1, GNAT1, LHX3, GJA4, FOXL2, GDAP2, PCDHB11, CLEC5A, ZNF34, GFRA4, LIN37,
ZNF235, CRYZL1, B3GALT1, STYK1, DGKA, EML2, TAS2R4, DOC2B, SLC9A2, PLEKHG3, PRKG1, MED25, ASXL3, NHERF2, IRF6, UNC5B, ADGRG1, RHBDL1, B3GALT5, FETUB, RAP2A, GALNT8, EPHX2, SBDS, CLCA1,
PLCH2, SCRT1, DNAI4, PRKAG2, DGKB, TAF1, EMX1, GRIN2A, AMBN, ELAVL4, FRMD4A, L1TD1, OR3A3, PTGER2, ARHGEF16, MMRN2, CDKL1, HOXC5, CYSLTR1, ACSM2A, VAV3, ZNF33B, QPCTL, AKT3, DAGLA,
TRIM10, NOP53, MYOZ3, ZNF74, H2BC21, DOC2A, SUSD4, RDH5, CD44, TFDP3, ZBTB7C, TMEM35A, GNA15, RDH16, BACE2, PDE1B, SCRN1, ZFAND1, OR3A1, ZIM3, H1-3, ARNT2, POLR1B, CUX2, TDP2,
UNC13A, SNAP29, H1-2, MYCT1, HOXA3, COQ8B, FJX1, LARP6, UPK2, SPINK4, POU4F3, RGS16, ZBTB5, ARHGEF10, BAX, PLAAT2, STXBP2, NPFFR1, ADAMTS12, CYTH2, MASP1, AMH, MMP24OS, PEX6, WASHC5,
TBC1D8B, ZNF322, RNF19A, CEP57, ZIC3, E2F2, ZNF277, GPATCH2L, RFPL3, RBM8A, HOXB1

Decreased expression (247):
FASTKD5, NFKBIA, CASP3, PCCB, CD58, HAT1, UBE3C, SLC25A13, ANKRD10, GRWD1, GNAS, IDH1, ARFIP2, CASP7, TLCD3A, YTHDF1, CHMP4B, ETFB, SLC7A5, GLOD4, VAT1, IARS2, PCNA, TSKU, ENOPH1,
TXNRD1, TARBP1, NNT, KDM3A, LDHD, MYC, TCERG1, GET1, DCK, SLC35F2, BCL7B, ST6GALNAC2, NT5DC2, ACOT9, TLR4, DHX29, B4GAT1, EED, PGM1, KLHL21, BUD23, ISOC1, TLE1, CAPN7, CARMIL1,
CDC25B, G3BP1, MAPK13, HMGCS1, GALE, CDK6, CIRBP, ABL1, STAT1, IQGAP2, ODAM, ANKRD17, CDK1, COG7, LRPAP1, STK25, IDE, SLC2A8, TATDN2, OTUD3, DCPS, BLCAP, DENND5A, SOAT1, CCNA2,
ABCB6, CCNB2, ERH, SEC23A, UFM1, TMEM109, MARCHF7, PSMG1, MBNL3, PSMD10, CCL18, ERBB2, CASC3, PPP2R3C, HNRNPH2, NCK1, LPGAT1, LGMN, SELENOF, KYNU, PRSS23, CHPT1, PRPF4, CHI3L2, ALG6,
FRS2, TRAPPC4, ALDH18A1, RGS2, DAG1, TCTN1, RELB, PRDX1, FGFR4, PIP4K2B, CRYZ, ANXA7, PRPF39, NRBF2, IGFBP1, ADAM10, RRAGA, HACD1, WDR7, SUB1, NCK2, GTF2A2, MELK, BLTP3B, DKK1,
CTTN, SELL, CHMP6, CCNE1, CHRNA5, UTP20, PRMT3, LBR, AFG3L2, RFC2, SKIC2, ZBTB35, TMX1, SEC23IP, RBM14-RBM4, C1S, TBC1D31, ATP6V0E2, ADO, AKAP11, TRPC4AP, CMC2, ABCC2, TOM1, NFIL3,
TM9SF3, TFPI, IBTK, TRAPPC3, UBE2D1, TACC3, DNAJC10, LAIR2, NEDD8, SRRD, TRIB1, DOLK, KRT10, HPS5, NOP56, BECN1, KDM1A, ARFGAP1, RPS6KA3, PIK3R4, REEP5, BST2, SBNO1, UBE4A, AGMAT,
ZDHHC6, ICAM3, GAA, TBX2, SLC31A1, UBP1, NUP98, ZDHHC18, COQ10B, ACAA1, MRPS16, CD151, NISCH, PMF1-BGLAP, MAP3K4, CST3, CPVL, TAF11, CLTC, TMEM185B, SRSF9, LSR, MLEC, SEPTIN8, SRP54,
PCF11, HSD17B11, GTF2E2, SSUH2, PDIA5, TDG, BCAS3, SEMA4D, CHST11, AMDHD2, PMPCA, VAPA, TMED10, ABCF3, SEC61A1, MAP3K1, BCL11B, UQCRQ, WDR1, TOMM70, HSPE1, SEC16A, PLAGL2, MARCKSL1, TTC4,
IGFLR1, UGT2B28, CST2, AAR2, COQ2, SMC1A, RSU1, ZCCHC24, MPPE1, IER3, PSMB3, MRGBP, RCC1L, SS18L2, TOR1AIP1, ARFGAP3, GSTM3, TIMM9, ASXL1, PANK2, DYNLL1, PIPOX

Gene set: CRCGN014_HEPG2_3H:L18
2-[(1,1,2,2-tetrachloroethyl)sulfanyl]-3a,4,7,7a-tetrahydro-1h-isoindole-1,3(2h)-dione 20.84 um perturbation at 3 h in HEPG2 (Carcinogenome)
